# GENES_CORRELATED_WITH_RAC2_DEPENDENCY

Organism: Homo sapiens
Source: MSigDB 2026.2.Hs, computational perturbation signatures

Genes correlated with the sensitivity to CRISPR knockdown of gene RAC2. The procedure to generate this gene set is as follows: we began by generating a CRISPR sensitivity vector using the negative relative cell viability readouts from the DepMap CRISPR screen (release 25Q3, Broad Institute) for gene RAC2. We aligned this dependency data with DepMap global mRNA expression data (CCLE mRNA, release 25Q3), retaining only the 1,106 cell lines present in both datasets. The overlapping samples were randomly partitioned into a Training Set (66%) and a Test Set (34%). Using an information-theoretic association metric, we quantified the association between the CRISPR dependency target and the mRNA expression of every gene in the training set. This process ranked genes based on how closely their expression aligned with the specific gene RAC2 CRISPR dependency. Subsequently, we performed a gene set optimization procedure. Using varying numbers of the top-ranked genes we constructed candidate gene signatures. We then computed the association of their ssGSEA-derived enrichment scores against the CRISPR target, and identified the gene set size that maximized the association score in the training data. This procedure defined the final genetic perturbation-based gene set for gene RAC2. Finally, we validated the gene set against the target in the test set to ensure it exceeded a minimum association threshold (0.20).

Members (280):
ABCA6, ACAP1, ACSL4, ACSL5, ADORA2B, ADRB2, AHR, AKIP1, ALOX5AP, ANTXR2, AP3S1, APOBEC3C, APOBEC3H, APRT, ARHGDIB, ARPC1B, ARPC2, ASPH, ATF7, ATL3, ATP10D, BCL7C, BEST3, BIRC2, BIRC3,
C11orf68, CASP1, CATSPER1, CAV1, CCNH, CCNYL1, CD274, CD59, CDC42EP3, CDC42SE2, CDYL2, CEP20, CFAP58, CHIC2, CKLF, CLEC2B, CLEC2D, CLIC1, CMC1, CMTM2, CMTM3, CMTM6, COL24A1, COMMD8, COTL1,
CPA5, CSF1R, CSRP1, CXCL8, CYTH4, DCTD, DEF8, DEMA1, DOCK2, DORIP1, DRAM1, DUSP10, EFHD2, EHD1, ELF4, ELL2, EMP3, ERAP1, ETS1, EVI2A, EVI2B, F8, FAS, FBXO4, FCRLB,
FILIP1L, FKBP1A, FOSL1, GADD45A, GADD45B, GBP3, GCNT1, GLIPR1, GLRX2, GPSM3, GPX1, GRN, GRPEL1, GSG1, GSTO1, H2AB2, HBEGF, HLA-E, HOMER3, HTRA4, HYLS1, ICAM3, IFI16, IFITM2, IKBKE,
IL10RB, IL12RB1, IL1B, IL31RA, IL32, IL33R, IL4R, IRAK2, ITGAX, ITGB2, ITPRIP, KCTD11, KCTD4, KLHL5, KLRC3, LAPTM5, LGALS1, LIPA, LNPEP, LPXN, LRRC25, LSM1, LY96, MAP2K1, MAP2K3,
MAP3K7CL, MBNL1, MCTP1, MFSD1, MGAT1, MGAT2, MICB, MILR1, MLKL, MOB3A, MPG, MT2A, MYH9, MYL12A, MYL12B, NAA20, NANS, NAT1, NAV3, NCF2, NDUFV2, NECAP2, NEK6, NEK7, NFKB1,
NFKBIE, NLRC4, NLRP1, NLRP3, NMI, NMRAL1, NR3C1, NT5E, NTAN1, NXF3, OAZ1, ORAI1, ORAI3, OSCAR, OSTF1, PALM2AKAP2, PARN, PARP3, PARP8, PDCD1LG2, PEA15, PFDN1, PFN1, PHF11, PI4K2B,
POLE4, PPP1R18, PRKCD, PRR33, PSD4, PSMB10, PSMB8, PSMD9, PSMG2, PTGER4, PTPRE, PTX3, PYCR2, RAC2, RAD9B, RALBP1, RAP1B, RASA1, RASA3, RASSF1, RELB, REXO2, RHOG, RIPK2, RNF166,
RNF181, ROBO4, RRAS2, SELPLG, SERPINB10, SERPINB8, SERPINE1, SFMBT2, SH3BGRL3, SH3KBP1, SH3TC1, SIGLEC15, SIPA1, SIRPB1, SLC14A1, SLC31A2, SLC37A2, SLC38A2, SP100, SP140, SQOR, SRA1, SRGN, STK10, STK17B,
STX4, SUCNR1, SYPL1, TACC1, TAGLN2, TALDO1, TANK, TGFBR2, TGM4, TK2, TLR1, TLR10, TLR6, TMCO4, TMEM107, TMEM109, TMEM156, TMEM219, TMEM267, TMEM35B, TMSB4X, TNFAIP3, TNFAIP8, TNFRSF10B, TNFRSF10D,
TNFRSF12A, TNFRSF1A, TNIP1, TNIP2, TOR4A, TPRG1L, TRADD, TRAF1, TRAPPC5, TREX1, TRIM21, TRIM38, TRPV2, TSR3, TUBB6, TVP23B, TWF2, TWSG1, TXNDC11, UBA7, UGCG, UPP1, VAPA, VDR, VIT,
VRK2, XRCC4, ZFAND2A, ZNF267, ZNG1E
